Organism: Homo sapiens
Source: Harmonizome dataset CMAP Signatures of Differentially Expressed Genes for Small Molecules
Set type: small molecule perturbation
Association: gene-small molecule associations by differential expression of gene following small molecule perturbation
Measurement: gene expression by microarray

Increased expression (95):
- AAK1 (AP2 associated kinase 1)
- ADD3 (adducin 3)
- AGO4 (argonaute RISC component 4)
- AMN (amnion associated transmembrane protein)
- ARHGAP33 (Rho GTPase activating protein 33)
- ARTN (artemin)
- ATP8B2 (ATPase phospholipid transporting 8B2)
- BHLHE40 (basic helix-loop-helix family member e40)
- C10orf95 (chromosome 10 open reading frame 95)
- CCDC85C (coiled-coil domain containing 85C)
- COPZ2 (coat protein complex I subunit zeta 2)
- CRISP1 (cysteine rich secretory protein 1)
- CTNND2 (catenin delta 2)
- DGCR5 (DiGeorge syndrome critical region gene 5)
- DNAJA4 (DnaJ heat shock protein family (Hsp40) member A4)
- DRD2 (dopamine receptor D2)
- DUSP9 (dual specificity phosphatase 9)
- EIF4EBP2 (eukaryotic translation initiation factor 4E binding protein 2)
- EMID1 (EMI domain containing 1)
- ERN1 (endoplasmic reticulum to nucleus signaling 1)
- EXOG (exo/endonuclease G)
- FGD1 (FYVE, RhoGEF and PH domain containing 1)
- FOXN3 (forkhead box N3)
- FRMD4A (FERM domain containing 4A)
- GADD45G (growth arrest and DNA damage inducible gamma)
- GLRA1 (glycine receptor alpha 1)
- GMPR (guanosine monophosphate reductase)
- GRIP2 (glutamate receptor interacting protein 2)
- GRK5 (G protein-coupled receptor kinase 5)
- HOXC4 (homeobox C4)
- HPS1 (HPS1 biogenesis of lysosomal organelles complex 3 subunit 1)
- IFT27 (intraflagellar transport 27)
- IPO5 (importin 5)
- ITGA10 (integrin subunit alpha 10)
- KDM8 (lysine demethylase 8 (putative))
- KLHL25 (kelch like family member 25)
- KYAT1 (kynurenine aminotransferase 1)
- LAMC2 (laminin subunit gamma 2)
- LINC01587 (long independently transcribed non-coding RNA 1587)
- LMOD1 (leiomodin 1)
- LRRC8B (leucine rich repeat containing 8 VRAC subunit B)
- LRRFIP1 (LRR binding FLII interacting protein 1)
- LYST (lysosomal trafficking regulator)
- MAOB (monoamine oxidase B)
- MAP1S (microtubule associated protein 1S)
- MDM2 (MDM2 proto-oncogene)
- MICAL1 (microtubule associated monooxygenase, calponin and LIM domain containing 1)
- MMP24 (matrix metallopeptidase 24)
- MMP25 (matrix metallopeptidase 25)
- MTCP1 (mature T cell proliferation 1)
- MTERF4 (mitochondrial transcription termination factor 4)
- MTHFR (methylenetetrahydrofolate reductase)
- MYL4 (myosin light chain 4)
- NCALD (neurocalcin delta)
- NDRG2 (NDRG family member 2)
- NEU3 (neuraminidase 3)
- NFKBIB (NFKB inhibitor beta)
- OPLAH (5-oxoprolinase, ATP-hydrolysing)
- PICK1 (protein interacting with PRKCA 1)
- PLCB3 (phospholipase C beta 3)
- PLXNC1 (plexin C1)
- PPFIBP1 (PPFIB scaffold protein 1)
- PRB1 (proline rich protein BstNI subfamily 1)
- PSG11 (pregnancy specific beta-1-glycoprotein 11)
- PSG6 (pregnancy specific beta-1-glycoprotein 6)
- PSMB9 (proteasome 20S subunit beta 9)
- PVR (PVR cell adhesion molecule)
- QPCTL (glutaminyl-peptide cyclotransferase like)
- RASA3 (RAS p21 protein activator 3)
- RHBDD3 (rhomboid domain containing 3)
- RPS3A (ribosomal protein S3A)
- SCARA3 (scavenger receptor class A member 3)
- SFTPB (surfactant protein B)
- SH3BP2 (SH3 domain binding protein 2)
- SLC1A4 (solute carrier family 1 member 4)
- SLC7A8 (solute carrier family 7 member 8)
- SLC9A1 (solute carrier family 9 member A1)
- SORBS1 (sorbin and SH3 domain containing 1)
- SPACA9 (sperm acrosome associated 9)
- SPON1 (spondin 1)
- STRA6 (signaling receptor and transporter of retinol STRA6)
- SYNDIG1 (synapse differentiation inducing 1)
- TAGLN3 (transgelin 3)
- TAOK2 (TAO kinase 2)
- TAT (tyrosine aminotransferase)
- TBX2 (T-box transcription factor 2)
- TCP10L3 (t-complex 10 like 3 (pseudogene))
- TMEM53 (transmembrane protein 53)
- TNC (tenascin C)
- TRD (T cell receptor delta locus)
- TRIM21 (tripartite motif containing 21)
- VPS50 (VPS50 subunit of EARP/GARPII complex)
- YPEL1 (yippee like 1)
- ZBTB7A (zinc finger and BTB domain containing 7A)
- ZFP64 (ZFP64 zinc finger protein)

Decreased expression (95):
ABHD3, ARHGDIB, ATAD3A, BCORL1, BPGM, C1GALT1, CALCOCO1, CAPN15, CBX4, CHML, CORT, CTC1, CTNNBIP1, DARS2, DDX31, DGAT1, DLEU2, EGLN1, EHHADH, EHMT1, EPHA2, ERCC4, FCF1, FKBP14, FRS2,
FUT4, GAREM1, GASK1B, GCHFR, GDAP1, GLS2, HIRA, ISOC1, LCP1, LEMD3, LIG4, LINC00115, LINS1, LRP5, LZTS3, MAFB, MAGEF1, MATK, MICAL3, MTMR6, NABP2, NCS1, NDST2, NEK11, NRBF2,
NRGN, ORAI3, OXR1, PGPEP1, PHC1, PHEX, PILRB, PLEKHA5, PODXL2, POLH, PPP4R3B, PRKAB2, PRPH, PTK6, PTPRE, PYCR3, R3HCC1L, RLN2, RNF19A, RPGR, RSF1, SETD6, SLC12A8, SLC38A12, SP1,
TAGLN, TARP, TBX19, TCEAL1, TMA16, TMEM132A, TOGARAM1, TPST2, TRAF6, TSPYL2, TTC33, TUBG2, UEVLD, UGGT2, VPS54, WWC2, XRCC3, ZBTB48, ZNF280D, ZNF573

Set: selegiline-2826
